Organism: Homo sapiens
Source: Harmonizome dataset Tahoe Therapeutics Tahoe 100M Perturbation Atlas
Set type: drug perturbation
Association: gene-drug perturbation associations by differential expression of gene following drug perturbation
Measurement: gene expression by RNA-seq

Increased expression (100):
PDE10A, FMN1, IGFBP3, KMT2C, QKI, FNDC3B, NFAT5, ZBTB20, SRPK2, MAGI2, PDE4D, GPC6, PGK1, ANKRD11, TRIO, SPTBN1, PTPRJ, ACTG1, LPP, MCL1, SEMA3A, NLGN1, GBE1, BIRC6, PLOD2,
MKLN1, HIVEP3, SBF2, ARID4B, DST, MYH9, SND1, SMAD3, CCNY, ESYT2, ANKHD1, LDHA, VMP1, IMMP2L, PSD3, ERBB4, LSAMP, SAMD4A, TMEM87A, ENO1, ZC3HAV1, ABCA1, COL5A2, LRRFIP1, SPOCK1,
NKTR, SLTM, HSP90AB1, POTEF, RPL19, MYOF, AKAP12, MACF1, SETD5, ERC2, ELL2, UBR5, SERPINE2, LIMCH1, PRELID2, DNAJC5, NDRG1, CTNNA1, BCLAF1, SMG1, PNISR, NAMPT, FN1, RUNX1, CTNNB1,
DYNC1H1, P4HA1, ITGB1, MATR3, TPD52, AKAP13, ZMYND8, ZCCHC7, TBC1D5, RAB7A, NALF1, GOLGA4, MGAT5, GNAS, NKD1, DLG1, RERE, PABPC1, APLP2, PDIA3, PTPN12, TCF7L2, PPFIBP1, AKAP9, AHNAK

Decreased expression (100):
- GAPDH (glyceraldehyde-3-phosphate dehydrogenase)
- VIM (vimentin)
- ERO1A (endoplasmic reticulum oxidoreductase 1 alpha)
- TPT1 (tumor protein, translationally-controlled 1)
- EGFR (epidermal growth factor receptor)
- RPL34 (ribosomal protein L34)
- FTL (ferritin light chain)
- MT2A (metallothionein 2A)
- HSP90AA1 (heat shock protein 90 alpha family class A member 1)
- STC1 (stanniocalcin 1)
- RPL35A (ribosomal protein L35a)
- PTMA (prothymosin alpha)
- EIF1 (eukaryotic translation initiation factor 1)
- CXCL8 (C-X-C motif chemokine ligand 8)
- TXNRD1 (thioredoxin reductase 1)
- RBM25 (RNA binding motif protein 25)
- HDLBP (high density lipoprotein binding protein)
- MMAB (metabolism of cobalamin associated B)
- RPL12 (ribosomal protein L12)
- OGA (O-GlcNAcase)
- TMSB10 (thymosin beta 10)
- LRP1B (LDL receptor related protein 1B)
- LOC102724023 (glutamine amidotransferase class 1 domain containing 3B)
- IFIT2 (interferon induced protein with tetratricopeptide repeats 2)
- EXT1 (exostosin glycosyltransferase 1)
- CNOT2 (CCR4-NOT transcription complex subunit 2)
- MTDH (metadherin)
- SP100 (SP100 nuclear body protein)
- LAMB3 (laminin subunit beta 3)
- RPS23 (ribosomal protein S23)
- FTH1 (ferritin heavy chain 1)
- EPS8 (EGFR pathway substrate 8, signaling adaptor)
- IGF2 (insulin like growth factor 2)
- SLC2A3 (solute carrier family 2 member 3)
- RPS24 (ribosomal protein S24)
- ARIH1 (ariadne RBR E3 ubiquitin protein ligase 1)
- DCBLD2 (discoidin, CUB and LCCL domain containing 2)
- ZMYM2 (zinc finger MYM-type containing 2)
- CCNI (cyclin I)
- LMAN1 (lectin, mannose binding 1)
- SLC38A2 (solute carrier family 38 member 2)
- LMO7 (LIM domain 7)
- CAMTA1 (calmodulin binding transcription activator 1)
- RICTOR (RPTOR independent companion of MTOR complex 2)
- KIF5B (kinesin family member 5B)
- ZNF292 (zinc finger protein 292)
- ITGA6 (integrin subunit alpha 6)
- SPAG9 (sperm associated antigen 9)
- PRRC2C (proline rich coiled-coil 2C)
- FOXJ3 (forkhead box J3)
- CD55 (CD55 molecule (Cromer blood group))
- HSP90B1 (heat shock protein 90 beta family member 1)
- PRKCA (protein kinase C alpha)
- B2M (beta-2-microglobulin)
- RTN4 (reticulon 4)
- SLC25A37 (solute carrier family 25 member 37)
- TBL1XR1 (TBL1X/Y related 1)
- NR3C1 (nuclear receptor subfamily 3 group C member 1)
- SEPTIN2 (septin 2)
- ASH1L (ASH1 like histone lysine methyltransferase)
- GLG1 (golgi glycoprotein 1)
- AP3S1 (adaptor related protein complex 3 subunit sigma 1)
- STK24 (serine/threonine kinase 24)
- RAD21 (RAD21 cohesin complex component)
- RPS27A (ribosomal protein S27a)
- RACK1 (receptor for activated C kinase 1)
- IER3 (immediate early response 3)
- PPFIA1 (PPFI scaffold protein A1)
- GCLC (glutamate-cysteine ligase catalytic subunit)
- NCOA3 (nuclear receptor coactivator 3)
- RPLP2 (ribosomal protein lateral stalk subunit P2)
- RPS3 (ribosomal protein S3)
- RAB6A (RAB6A, member RAS oncogene family)
- PPP1R12A (protein phosphatase 1 regulatory subunit 12A)
- RPL37 (ribosomal protein L37)
- LAMA4 (laminin subunit alpha 4)
- IQGAP1 (IQ motif containing GTPase activating protein 1)
- SEMA4B (semaphorin 4B)
- SLC38A1 (solute carrier family 38 member 1)
- RPLP1 (ribosomal protein lateral stalk subunit P1)
- TXNIP (thioredoxin interacting protein)
- MORF4L2 (mortality factor 4 like 2)
- MAML3 (mastermind like transcriptional coactivator 3)
- FUS (FUS DNA/RNA binding protein)
- ADAM10 (ADAM metallopeptidase domain 10)
- ARID1B (AT-rich interaction domain 1B)
- MAML2 (mastermind like transcriptional coactivator 2)
- LRCH1 (leucine rich repeats and calponin homology domain containing 1)
- DDX1 (DEAD-box helicase 1)
- H3-3B (H3.3 histone B)
- CDC73 (cell division cycle 73)
- CAPZB (capping actin protein of muscle Z-line subunit beta)
- MED13 (mediator complex subunit 13)
- PKM (pyruvate kinase M1/2)
- RPL26 (ribosomal protein L26)
- KMT2E (lysine methyltransferase 2E (inactive))
- DYRK1A (dual specificity tyrosine phosphorylation regulated kinase 1A)
- NIPBL (NIPBL cohesin loading factor)
- RPS19 (ribosomal protein S19)
- PAN3 (poly(A) specific ribonuclease subunit PAN3)

Gene list: Mifepristone_NCI-H596
Mifepristone perturbation in NCI-H596 cell line (Tahoe Therapeutics)
